Set: BRD-A49765801_-666_A375_6.0_h_10.0_um
Species: Homo sapiens
Database: Harmonizome dataset LINCS L1000 CMAP Signatures of Differentially Expressed Genes for Small Molecules
Set type: small molecule perturbation
Association: gene-small molecule associations by differential expression of gene following small molecule perturbation
Measurement: gene expression by L1000 assay

Increased expression (53):
- 1060P11.3
- ADCY9 (adenylate cyclase 9)
- ALB (albumin)
- CCDC86 (coiled-coil domain containing 86)
- COL4A5 (collagen type IV alpha 5 chain)
- CPE (carboxypeptidase E)
- CRABP1 (cellular retinoic acid binding protein 1)
- CXADR (CXADR cell adhesion molecule)
- CYP4B1 (cytochrome P450 family 4 subfamily B member 1)
- DDIT4 (DNA damage inducible transcript 4)
- DIPK1A (divergent protein kinase domain 1A)
- DLK1 (delta like non-canonical Notch ligand 1)
- FBXL12 (F-box and leucine rich repeat protein 12)
- FCGBP (Fc gamma binding protein)
- FOLR1 (folate receptor alpha)
- GNLY (granulysin)
- HS2ST1 (heparan sulfate 2-O-sulfotransferase 1)
- IGFBP2 (insulin like growth factor binding protein 2)
- IGFBP5 (insulin like growth factor binding protein 5)
- IGL (immunoglobulin lambda locus)
- IL1R1 (interleukin 1 receptor type 1)
- IPO13 (importin 13)
- JADE2 (jade family PHD finger 2)
- JCHAIN (joining chain of multimeric IgA and IgM)
- KRT19 (keratin 19)
- KRT7 (keratin 7)
- LOC100505650
- LPCAT1 (lysophosphatidylcholine acyltransferase 1)
- MT1E (metallothionein 1E)
- MT1F (metallothionein 1F)
- MT1G (metallothionein 1G)
- MT1H (metallothionein 1H)
- MT1HL1 (metallothionein 1H like 1)
- MT1X (metallothionein 1X)
- MTSS1 (MTSS I-BAR domain containing 1)
- MUC16 (mucin 16, cell surface associated)
- OSBPL10 (oxysterol binding protein like 10)
- PEG10 (paternally expressed 10)
- PLAU (plasminogen activator, urokinase)
- PRSS21 (serine protease 21)
- PRUNE2 (prune homolog 2 with BCH domain)
- RGCC (regulator of cell cycle)
- SAMSN1 (SAM domain, SH3 domain and nuclear localization signals 1)
- SCGB1D2 (secretoglobin family 1D member 2)
- SCGB2A1 (secretoglobin family 2A member 1)
- SELENBP1 (selenium binding protein 1)
- SFRP1 (secreted frizzled related protein 1)
- SLC2A3 (solute carrier family 2 member 3)
- SLC39A8 (solute carrier family 39 member 8)
- SOCS1 (suppressor of cytokine signaling 1)
- SPTSSA (serine palmitoyltransferase small subunit A)
- TMT1A (thiol methyltransferase 1A)
- UCP2 (uncoupling protein 2)

Decreased expression (32):
PDLIM5, LDHB, ZIC1, TM4SF4, NEFL, TIMP3, EPHA3, SLC16A4, PLCB3, DAPK1, BACE2, FHL1, DKK1, SRC, LAMB1, NRN1, HOXC6, KRT14, MET, ANXA1, NOTCH3, GNB2, TCAF1, ATP6V0E1, CDH11,
ELOVL5, MARCKS, ANXA3, NUDT11, MAGED1, IER3, RGS2
